Gene list: CPC006 HCC515 24H-narciclasine-10.0
Species: Homo sapiens
Database: Enrichr library LINCS L1000 Chem Pert
Set type: genes differentially expressed after treatment with a drug or compound
Resource: https://clue.io/

Up-regulated or higher (204):
AASS, ABCA5, ABCA6, ABCG4, ABLIM1, ACKR4, ACTG1, ADAMTS7, ADAP1, ADGRL4, AK2, AKIRIN2-AS1, AKR1A1, ALDH3A2, ANGPTL2, ANKRD10, ANKRD6, ANP32A, ANXA4, AP1S1, AP2S1, APBB1, APOC1, AQP1, ARF3,
ARHGAP28, ARHGAP33, ARHGAP35, ARHGEF3, ATP10D, ATP11A, ATP2B3, ATP6V0E1, ATPAF2, B4GALNT1, B9D2, BAG4, BAHCC1, BAP1, BCL7C, BIRC5, BMP7, BRCC3, BTN2A2, C1orf116, C1orf54, C6orf62, CA14, CACNG4, CALU,
CAPN10, CCDC30, CCDC6, CCL25, CCND2, CDADC1, CDC25C, CDC40, CDH15, CENPF, CEP104, CERS4, CHAF1A, CHD8, CHRM3, CLDN7, CNIH3, COL1A1, CRHR1, CSF3R, CSTF2T, CTBP1, DAZAP2, DDB1, DDX28,
DHRS7, DIPK1A, DNAJC2, DSTNP2, DUSP3, DYRK1B, DYRK2, DYSF, ECH1, EDA, EDEM3, EGF, EI24, ELAVL1, ELF5, ELOVL5, EN1, EZH1, FAM149B1, FAM174C, FGF5, FRY, FTSJ1, FUT6, G3BP1,
GABRB3, GADD45A, GART, GOLGA2, GPC1, GPR107, GRIN2A, GRM8, GUF1, GYPA, GZMA, H2BC4, HACL2, HCFC2, HCG4B, HFE, HIC2, HLF, HNF1A, HNF4G, HNRNPA3, HOMER2, HOXA1, HS2ST1, HSPB1,
HSPG2, HTR5A, HUNK, HUS1, IMPDH1, INKA2, ITGB5, ITPR1, IVNS1ABP, JPT2, JUN, KDM4A, KDM4B, KIAA0753, KLHDC8A, KRT24, LAMB1, LAP3, LILRB3, LMCD1, MAP1A, MED27, MFF, MPC2, MPP3,
MYOZ2, NABP1, NPM1, NTRK2, ODR4, P4HA2, PANK3, PCGF2, PCK2, PGM5, PID1, PKDREJ, PKP3, PLPBP, PNP, PPP1CC, PPP2R5C, PPP6R1, PRKAG2, PROS1, PSMA2, PTMA, PWP1, RAB3GAP2, RAD50,
REG1CP, RNF167, RTN3, SEC13, SH3BP5, SLC17A7, SORBS3, SOWAHC, SPEN, ST8SIA3, SYK, SYTL2, SZRD1, TAF1A, TAX1BP1, TBC1D1, TBC1D31, TCF12, TLCD3A, TNPO2, TP53I11, TRIM13, TSC22D3, UBQLN2, UGCG,
UTP14A, VAPB, VWA7, ZNF273

Down-regulated or lower (249):
ABCA2 ABCB11 ABHD2 ABHD5 ACTR5 ADAMTS2 ADCY1 ADCY9 ADD3 ADGRA2 ADGRE3 ADH5 ADO ADORA3 AGGF1 AJAP1 AKTIP ALDH3B1 ALDOB ALOX12 AMACR AMH AMZ2 ANAPC5 ANKRD12
ANKRD46 AOAH ARFGEF1 ARHGAP19 ARHGAP25 ARL1 ASB8 ASGR1 ATF7IP ATP2A3 ATP5F1C ATP6V1D ATP8B2 ATP8B4 ATP9B ATRN ATRX AUH B3GALT1 B4GALT7 BACE2 BCL6 BHLHE40 BLNK BLOC1S1
BMP1 BTBD7 C12orf43 C19orf53 C6orf120 CACFD1 CALM3 CALR CANT1 CAPNS1 CAPZA1 CASKIN2 CASP1 CASP10 CASP7 CBLB CCDC144A CCNK CCT5 CD247 CD4 CD81 CDC14A CDC16 CDC25A
CDH18 CDKL3 CDT1 CEACAM5 CENPC CEP135 CETP CFAP410 CHD3 CHKA CHST3 CHST5 CLCNKB CLDN11 CLEC5A CLIC3 CLN3 CLTCL1 CNOT4 CNTNAP1 COL10A1 COL16A1 COL6A1 COPB2 COPS2
CPA4 CPNE6 CRB1 CRISP3 CRK CRY2 CRYBB1 CSGALNACT2 CTNNA1 CTRB2 CYP1A1 CYP2W1 CYP3A4 DCAKD DCK DDX47 DHRS2 DICER1 DIO3 DKC1 DMAC2 DMAC2L DMC1 DNAH3 DRAP1
DSP DYNC2LI1 EDNRA EED EFCAB14 EHF EIF1 ELK4 EML3 EP300 ERGIC3 ETAA1 ETHE1 EVA1B FAF1 FAM135A FAM222B FANCE FBXO11 FH FHL1 FIS1 FLAD1 FLJ11292 FN1
FOXK2 FOXO4 FPGT FXR2 GABBR1 GABBR2 GABPB1 GABRP GALK2 GALNT10 GAPDH GAS7 GAST GFPT1 GFPT2 GLDC GNA11 GNAS GPAA1 GPATCH1 GPD2 GPR161 GRID2 GRM1 GUCY1A2
H2BC8 HACD3 HAND2 HBQ1 HDLBP HEBP1 HESX1 HFE HIF1A HLF HLTF HMGN5 HSD17B12 HSPA1A HSPH1 IARS2 IFRD2 IGF2R IGHM IKBKE INAVA INPP4B JMJD7 KPLCE LRRC41
MACF1 MAPKBP1 MBD3 MELK MEST MTCL1 NAV2 NOSIP NRAS NRIP3 NT5DC2 PAK6 PCM1 PIK3C3 PLPP1 PLS1 PMAIP1 PRR16 PRSS23 PTK2 PTPRC PTPRK PUF60 QTMAN RBM15B
RETREG1 RETREG2 RFX5 RPL18 RPL39L RRP8 SATB1 SGF29 SHLD2 SKIC2 SNCA STXBP2 SUGCT SYNRG TACC2 TES TIMM22 TLE1 TMEM259 UBE3B USP14 UTP25 VCAN ZMYM2
